# Expression In Genetically Corrected HD iPSCs Vs Precursor Cells GSE37547

Organism: Mus musculus
Source: Enrichr library HDSigDB Mouse 2021
Set type: gene signatures collected for Huntington's disease research
Resource: https://www.hdinhd.org/

Genes (281):
Abca1, Ace2, Acsl4, Actc1, Adcy8, Adm, Adra1a, Aggf1, Aif1, Alpi, Ambp, Amotl1, Apoa2, Aqp4, Arrdc4, Asph, Asxl1, Atf7, Atp11a, Atp1b2, Atp6ap1l, Bbs9, Bmp1, Bnc2, C1ql2,
C1rl, Cacng8, Calb1, Calcr, Capn2, Casp8, Cat, Ccdc125, Ccdc141, Ccdc177, Cck, Ccl26, Ccm2l, Cdh6, Cdkn2b, Cel, Cenpx, Cep85l, Cer1, Ces4a, Cflar, Chst12, Cnn1, Cnr1, Cnrip1,
Coch, Col6a1, Col6a3, Comt, Cox6b2, Cox7a1, Cryba4, Crybb1, Csrp1, Cthrc1, Cxcl12, Cxcl3, Cytl1, Cyyr1, Dact1, Ddr2, Dnaja4, Dnm3, Dusp15, Dusp3, Ecel1, Echdc3, Egr3, Eif4g1, Elmo1,
Emp1, F10, Faap20, Faf2, Fam124a, Fcho2, Fkbp11, Flrt1, Flvcr2, Folr1, Gabrg2, Galt, Gamt, Gcnt1, Gcnt4, Gjd2, Gldn, Glt1d1, Gna12, Golgb1, Gpkow, Gpr141, Gpr37, Gria1, Grpr,
Gstm2, Gstm7, Guca1a, H3c6, Hapln4, Has2, Hck, Henmt1, Hgsnat, Hif3a, Ica1l, Id2, Id4, Izumo2, Jade1, Jph4, Jrk, Khdrbs3, Kif3b, Klf4, Klhl34, Klk11, Kndc1, Layn, Lcp1,
Lefty1, Lefty2, Lims2, Loxl1, Lpl, Lrfn5, Lrrc61, Ltbp2, Lyn, Lynx1, Macroh2a2, Maea, Magea6, Me1, Med12l, Meg3, Mme, Mn1, Mtfp1, Myh14, Myl4, Myl7, Myoz1, Naa20, Naaladl1,
Nagk, Nat8l, Nectin4, Nedd9, Nefl, Neil1, Nfkb2, Nkx6-2, Nme8, Nol4l, Nppb, Nr5a2, Ogdh, Opcml, Otog, Otx1, P2ry1, Pard3b, Pcdh11x, Pcdha3, Pcdha5, Pcdhac1, Pcdhb17, Pcdhga10, Pcdhga2,
Pcdhgb1, Pcdhgb7, Pde4b, Pdgfb, Pdp1, Pdrg1, Phf20, Pid1, Pitx2, Plagl2, Plek2, Plk2, Plxdc1, Pofut1, Pon3, Prkar1b, Prkcz, Prom2, Prrt3, Prss21, Prss3l, Ptges2, Pycard, Rab17, Rab20,
Rarres2, Rbbp5, Rbm11, Ret, Rgn, Rgs9, Rimbp3, Rnf2, Rps23, S100a3, S100a4, S100a6, Samhd1, Sdk2, Sema6d, Sertad4, Sesn3, Sfrp1, Sft2d3, Sh3bgr, Shisa3, Slc16a10, Slc1a5, Slc30a3, Slc7a1,
Slc7a14, Slc7a5, Sncg, Socs3, Sox30, Spata13, Spock1, Stac, Stc2, Stra6, Suclg2, Syt3, Sytl2, Taf15, Tagln3, Tbc1d15, Tbx1, Tbx15, Tek, Tesc, Tfap2a, Tff1, Tfpi, Tfpi2, Thbs1,
Thumpd3, Tm9sf4, Tmem171, Tmem190, Tmsb15a, Tnfrsf8, Tnik, Tnnc1, Tnnt2, Tpk1, Tpx2, Trim35, Trim38, Trnp1, Try5, Tspyl2, Tspyl5, Ttc39c, Twist1, Txnip, Txnrd2, Upp1, Utf1, Vsnl1, Vwa1,
Wdr72, Wwtr1, Zdhhc11, Zfp41, Zfp42, Zfp57

Study: GSE37547
